# PIK3R2

Organism: Homo sapiens
Source: Harmonizome dataset CM4AI KOLF21J CRISPRi Gene Perturbation Atlas
Set type: gene perturbation
Association: gene-gene perturbation associations by differential expression of gene A following perturbation of gene B
Measurement: gene expression by RNA-seq

phosphoinositide-3-kinase, regulatory subunit 2 (beta). Phosphatidylinositol 3-kinase (PI3K) is a lipid kinase that phosphorylates phosphatidylinositol and similar compounds, creating second messengers important in growth signaling pathways. PI3K functions as a heterodimer of a regulatory and a catalytic subunit. The protein encoded by this gene is a regulatory component of PI3K. Two transcript variants, one protein coding and the other non-protein coding, have been found for this gene. [provided by RefSeq, Dec 2012] (NCBI Entrez Gene Database, 5296)

Increased expression (221):
P2RY2, OR2B6, TM4SF20, UMOD, UCP1, SLC22A13, TYRP1, GDNF, LRG1, ASB14, TNNI1, PRSS41, SLC16A11, IFT140, HLF, CST11, AGTR1, ALB, ZNF492, SCGN, SLC26A4, LRRTM2, SCNN1G, GABRA4, SHCBP1L,
HBB, TREML1, HLA-DPA1, TPPP, EVPL, NWD1, ERAP2, RNASE9, FXYD2, NPIPA8, LGR5, NUDT18, GPR26, TRIM77, SLC39A5, C11orf87, TRPV3, PCDH8, TDRD1, TMEM217, CELA1, TMEM52B, OR56B2, GASK1B, EEF1AKMT2,
H3-5, RAG1, MCHR2, AANAT, KRABD1, BCAN, OR1C1, CCDC198, KLF18, TMEM270, THSD8, ANKRD42-DT, CIMAP1D, LOC124903372, LHFPL7, GLYATL1B, IHO1, DNAAF6, TEX13C, DOK7, XKR3, HTR3C, MC1R, SH3TC2, MORF4L1,
UROC1, WNT11, PTPRH, FOXD1, RAB44, FPR1, APOBEC4, C1QTNF1, CDK5R2, ABCA9, ACE2, ABCB11, GPR84, PNPLA1, STARD6, UTS2, MS4A13, GSC, SLC22A16, PCDHGB1, HUS1B, NUPR1, WNT7B, IL40, VWA7,
PLA1A, LRRK2, FBXO40, CYP4F22, TP53I11, BPIFB1, NACA2, GNA15, DYDC1, CST1, TNR, KLHL6, ARR3, OR9A4, TEX12, IGF2, FAM135B, C10orf105, WNT2, TTC22, TEX26, SLC17A6, ZNF835, GJC2, CFB,
CNR2, WNT10B, FAIM2, SAMD7, HLA-DQA1, PTPN22, C8B, C7orf33, GPR62, DND1, LHX3, CSF2RB, NPC1L1, POTEI, POTEJ, ROM1, EPX, CROCC2, C9orf57, WDFY4, TBC1D21, AQP10, OR56B1, PTPN7, GPD1,
IL17D, LANCL3, FOXB2, SHISA3, SLX1B, TGM5, HTR4, TMIGD2, FIGLA, GALNT5, CPO, ONECUT3, PDCD1, DES, REDIC1, CMTM2, TRHR, LOXHD1, PHC1, ROBO2, STRIP1, FGD3, SCPEP1, UBE2D1, GPR137B,
APBB1IP, CCZ1, SLC22A1, WDPCP, GARIN2, BAG2, ITGA1, LYPLAL1, ZNF35, SNX29, AMN1, CCN1, MRPL18, IGF1R, MSN, CEP112, CLEC2D, TMTC4, CARF, MTIF2, LLPH, XPOT, ZNF580, UBQLN1, ENOX2,
PPM1H, ADPRHL1, IGFLR1, ASAP1, RNF13, KCTD8, TMEM14A, GRK3, CNOT12, MARCHF7, PDRG1, UXS1, MRPS33, DGKB, NLGN4X, GOLGA8A, SEMA4D, SFRP1, BASP1, QTRT2, APOBEC3F

Decreased expression (116):
- SPMAP2L (sperm microtubule associated protein 2 like)
- HRH4 (histamine receptor H4)
- CD99 (CD99 molecule (Xg blood group))
- ZEB2 (zinc finger E-box binding homeobox 2)
- HORMAD2 (HORMA domain containing 2)
- PDZD9 (PDZ domain containing 9)
- MORN3 (MORN repeat containing 3)
- ALPK2 (alpha kinase 2)
- GLRA3 (glycine receptor alpha 3)
- RGPD4 (RANBP2 like and GRIP domain containing 4)
- NUDT19 (nudix hydrolase 19)
- CSNK2A3 (casein kinase 2 alpha 3)
- BTBD19 (BTB domain containing 19)
- POU5F2 (POU domain class 5, transcription factor 2)
- IFIT2 (interferon induced protein with tetratricopeptide repeats 2)
- ITK (IL2 inducible T cell kinase)
- SPEGNB (SPEG neighbor)
- H2BC17 (H2B clustered histone 17)
- SLC49A3 (solute carrier family 49 member 3)
- CPLANE2 (ciliogenesis and planar polarity effector complex subunit 2)
- UNC93A (unc-93 homolog A)
- ACER2 (alkaline ceramidase 2)
- TAF9B (TATA-box binding protein associated factor 9b)
- C10orf53 (chromosome 10 open reading frame 53)
- PCP4L1 (Purkinje cell protein 4 like 1)
- GLIPR1L1 (GLIPR1 like 1)
- HSPB6 (heat shock protein family B (small) member 6)
- ACP2 (acid phosphatase 2, lysosomal)
- PTP4A2 (protein tyrosine phosphatase 4A2)
- NOS2 (nitric oxide synthase 2)
- GNG8 (G protein subunit gamma 8)
- SMPD3 (sphingomyelin phosphodiesterase 3)
- NRP2 (neuropilin 2)
- SEMG1 (semenogelin 1)
- TM4SF19 (transmembrane 4 L six family member 19)
- KLF5 (KLF transcription factor 5)
- XIRP2 (xin actin binding repeat containing 2)
- MPV17L (MPV17 mitochondrial inner membrane protein like)
- S100A14 (S100 calcium binding protein A14)
- JSRP1 (junctional sarcoplasmic reticulum protein 1)
- LRRC7 (leucine rich repeat containing 7)
- RAB5A (RAB5A, member RAS oncogene family)
- HTR1E (5-hydroxytryptamine receptor 1E)
- LRRC19 (leucine rich repeat containing 19)
- KLK14 (kallikrein related peptidase 14)
- FNDC9 (fibronectin type III domain containing 9)
- SEZ6L (seizure related 6 homolog like)
- SFTA2 (surfactant associated 2)
- MOB3C (MOB kinase activator 3C)
- TTBK1 (tau tubulin kinase 1)
- GRIN1 (glutamate ionotropic receptor NMDA type subunit 1)
- SNTG2 (syntrophin gamma 2)
- LMNTD2 (lamin tail domain containing 2)
- CNOT10 (CCR4-NOT transcription complex subunit 10)
- H1-1 (H1.1 linker histone, cluster member)
- MLF2 (myeloid leukemia factor 2)
- PCBP4 (poly(rC) binding protein 4)
- CLPSL1 (colipase like 1)
- FNDC3B (fibronectin type III domain containing 3B)
- FHL3 (four and a half LIM domains 3)
- CDX4 (caudal type homeobox 4)
- FAM133B (family with sequence similarity 133 member B)
- GFOD1 (Gfo/Idh/MocA-like oxidoreductase domain containing 1)
- FOXA3 (forkhead box A3)
- JAZF1 (JAZF zinc finger 1)
- MOGAT1 (monoacylglycerol O-acyltransferase 1)
- ERCC6L (ERCC excision repair 6 like DNA helicase)
- CLN3 (CLN3 lysosomal/endosomal transmembrane protein, battenin)
- ZNF493 (zinc finger protein 493)
- TAC4 (tachykinin precursor 4)
- SNRPB (small nuclear ribonucleoprotein polypeptides B and B1)
- DNAJC2 (DnaJ heat shock protein family (Hsp40) member C2)
- NDUFA8 (NADH:ubiquinone oxidoreductase subunit A8)
- ANK1 (ankyrin 1)
- R3HCC1L (R3H domain and coiled-coil containing 1 like)
- PTGDS (prostaglandin D2 synthase)
- KPTN (kaptin, actin binding protein)
- TOX (thymocyte selection associated high mobility group box)
- PDCD11 (programmed cell death 11)
- PLPP5 (phospholipid phosphatase 5)
- FGD1 (FYVE, RhoGEF and PH domain containing 1)
- FA2H (fatty acid 2-hydroxylase)
- BORA (BORA aurora kinase A activator)
- LINC02762 (long independently transcribed non-coding RNA 2762)
- CTNNBL1 (catenin beta like 1)
- S100A6 (S100 calcium binding protein A6)
- CLNS1A (chloride nucleotide-sensitive channel 1A)
- ASB18 (ankyrin repeat and SOCS box containing 18)
- KLC1 (kinesin light chain 1)
- MICU3 (mitochondrial calcium uptake 3)
- NUP93 (nucleoporin 93)
- TRAM2 (translocation associated membrane protein 2)
- H2AC6 (H2A clustered histone 6)
- MTMR1 (myotubularin related protein 1)
- CNBD1 (cyclic nucleotide binding domain containing 1)
- ABO (ABO, alpha 1-3-N-acetylgalactosaminyltransferase and alpha 1-3-galactosyltransferase)
- GRPEL2 (GrpE like 2, mitochondrial)
- KCNJ10 (potassium inwardly rectifying channel subfamily J member 10)
- PIRT (phosphoinositide interacting regulator of transient receptor potential channels)
- LIMCH1 (LIM and calponin homology domains 1)
- RNF43 (ring finger protein 43)
- IRAK2 (interleukin 1 receptor associated kinase 2)
- MANBAL (mannosidase beta like)
- SLC25A16 (solute carrier family 25 member 16)
- GCLM (glutamate-cysteine ligase modifier subunit)
- CTCFL (CCCTC-binding factor like)
- PTEN (phosphatase and tensin homolog)
- GOPC (golgi associated PDZ and coiled-coil motif containing)
- XRCC1 (X-ray repair cross complementing 1)
- CAMSAP2 (calmodulin regulated spectrin associated protein family member 2)
- FDX2 (ferredoxin 2)
- SEPTIN1 (septin 1)
- CHSY3 (chondroitin sulfate synthase 3)
- FBXL4 (F-box and leucine rich repeat protein 4)
- HYCC1 (hyccin PI4KA lipid kinase complex subunit 1)
- SBK1 (SH3 domain binding kinase 1)
